Gene set: Relugolix_HepG2/C3A
Species: Homo sapiens
Database: Harmonizome dataset Tahoe Therapeutics Tahoe 100M Perturbation Atlas
Description: Relugolix perturbation in HepG2/C3A cell line (Tahoe Therapeutics)
Set type: drug perturbation
Association: gene-drug perturbation associations by differential expression of gene following drug perturbation
Measurement: gene expression by RNA-seq

Increased expression (100):
IGF2, ITGA2, SERPINA1, FN1, DSPP, SVIL, C3, AKAP12, GRB10, TNS1, SPATS2L, TF, DCBLD2, UACA, SERPINA3, HIVEP2, BCL2L1, LMCD1, EHBP1, TRIO, ANKRD1, FAT1, VEGFA, MACF1, IGF2BP2,
EIF3A, EIF4B, ZEB1, ACTR3, DOCK4, PLCB1, ABTB3, UBA6, PHLDB2, PRAG1, DIAPH1, FBF1, BCAR3, MYO1B, NCKAP1, TMEM181, AFDN, ITGB1, DNAH17, PLOD2, MYH9, PITPNC1, ELL2, RASA2, RAI14,
GPC6, PPP1CB, TBC1D5, HSP90AB1, SMYD3, NBAS, KCMF1, OPTN, RASGRF2, CCNL1, RREB1, PABPC1, NKD1, BCAS3, ROCK2, ITGAV, RUNX1, EEF2, FAM117B, ADAM9, YAP1, FERMT1, RPL3, NGLY1, SAMD4A,
CCDC93, ACSL5, PAPOLA, ASAP2, CYP24A1, JMJD1C, ANXA5, HSPA8, SIPA1L1, CHD1L, FARP1, AFF4, FAF1, TTC28, ITCH, LSM14A, ARID2, BTAF1, SLMAP, RBM6, KYNU, HELZ, DNAJB11, CTNNA1, FAM13A

Decreased expression (100):
APOA2 TPT1 GAPDH TMSB10 RPL37A RPS6 RPS24 RPL11 MT2A RPL35A RPS8 TIMP1 GPC3 FTL RPL31 TM4SF1 SLC38A2 RPLP1 RPL23 RPS19 ACSL4 RPS27A HSPA5 RPS21 RPL34
RPS29 AHSG APOB APOE STAU1 HMGA1 RPS12 RPLP2 RPS13 ERRFI1 INTS6 ENO1 RPL12 EIF1 NAP1L1 FMNL2 RPL9 RPL19 RPL30 RPS23 RPS16 TFPI RPL37 RPL5 RPS11
IGFBP1 SOX5 GNAS PTMA AMBP LRMDA TRIM26 IRF2BP2 MARCKS RPL26 RPS3 RPS17 HSPD1 RPS15 RPL7 RPL32 RPS14 RPS10 PDLIM5 ISG15 RPS27 IFI6 FUS RPL38 RPS25
RPLP0 NPAS2 MCL1 SLC38A1 RPL28 KIF21A SLC16A3 ARIH1 PLIN2 GDF15 GMDS S100A9 IFITM1 RPL7A EPS8 ARID4B PERP NDRG1 NPR2 SDC4 VCL KDM4B SQSTM1 TPM4 RPS20
